RELA
Homo sapiens, Harmonizome dataset LINCS L1000 CMAP CRISPR Knockout Consensus Signatures

v-rel avian reticuloendotheliosis viral oncogene homolog A. NF-kappa-B is a ubiquitous transcription factor involved in several biological processes. It is held in the cytoplasm in an inactive state by specific inhibitors. Upon degradation of the inhibitor, NF-kappa-B moves to the nucleus and activates transcription of specific genes. NF-kappa-B is composed of NFKB1 or NFKB2 bound to either REL, RELA, or RELB. The most abundant form of NF-kappa-B is NFKB1 complexed with the product of this gene, RELA. Four transcript variants encoding different isoforms have been found for this gene. [provided by RefSeq, Sep 2011] (NCBI Entrez Gene Database, 5970)

Link: https://ncbi.nlm.nih.gov/gene/5970
Set type: gene perturbation
Association: gene-gene associations by differential expression of gene A following perturbation of gene B
Measurement: gene expression by L1000 assay

Increased expression (249):
DCN, GNAS, LUM, EGR1, DACH1, FZD6, ALDH1A1, HSPA1A, BAMBI, MS4A6A, S100P, RNASE6, CD200, HSPA6, PROM1, SERPINF1, ARID4A, ASPN, THBS2, S100A8, GDF15, KRT23, NRCAM, TPPP3, COL15A1,
CHAC1, RRAGD, CRISPLD2, OLFML3, NEDD9, MDFIC, TSPAN8, MAL, ACTA2, PLCB1, ZMAT3, IFRD1, LCN2, GPX3, ADH1B, MS4A4A, TOX, PLXNC1, CFI, GALNT6, LPAR6, ABCA8, RHOB, RELN, FLRT3,
GPX2, RHOBTB3, ITGA6, ARHGEF3, PTGIS, CRABP2, LMCD1, BAG3, SORBS1, EGR3, LAMP5, AKAP12, ATF3, MUC16, TCN1, RIMBP2, MEN1, HSPH1, POSTN, C7, PTGER4, SLIT2, MXRA5, SLC18A1, SLC6A14,
CAST, PCSK1N, TSPYL4, PLN, IL13RA2, CD93, ECM1, GAS1, ACAA1, HCRTR1, ZKSCAN1, PSCA, CALB1, FCGR2A, AKR1C2, QPCT, POR, VCAN, HTR2B, TBX2, SPRY1, DNAJC12, ASRGL1, SERPINB1, TSPYL5,
MECOM, XIC, CHP1, HLA-DPA1, FBLN1, ELF3, ALDH1A3, ABHD4, MEIS2, WFDC2, SPON1, CYP4B1, HGD, AEBP1, CCDC92, SST, SLC19A2, PPP1R15A, NR2F1, SRPX, HSPB1, CPE, C5AR1, MFAP5, CEL,
DEFB1, SLC15A2, ATP9A, TNFSF4, LAMA2, DNTT, KRT7, OSBPL10, ZDHHC11, ARHGAP15, YTHDF1, CD300A, AKIRIN1, ADAT1, ST6GAL1, PLTP, TMEM260, MYO1B, LIMCH1, KLF10, TESC, PSAT1, PLXDC1, CEMIP, A2M,
CDC42EP3, SNX11, RARRES2, SDC1, CIAPIN1, RRS1, NOSIP, SKAP2, LYZ, C1QTNF3, SRC, GULP1, FGL2, DDIT4, EPCAM, ZNF706, TSC22D2, EGF, PHLDA3, DDIT3, SCNN1A, MNAT1, ADGRG2, COL3A1, RGS16,
CCL14, RHOBTB1, LCP2, PABPC4, RARRES1, SORBS2, CMAHP, LGR5, PMAIP1, MRPL33, MLXIP, ITGA4, HYAL1, EPS8L1, CEBPB, FAIM, PSMA7, EPHX1, CALCA, ATXN7L3B, HLA-DRB1, DYNLL1, NR4A1, FILIP1L, MSLN,
EGR2, ETV5, ZNF423, EML4, CD14, CHCHD7, PFN2, TIMP3, CHGB, TRIM2, SEZ6L2, ADGRL2, FOLR1, NOX4, IGF1, NCOA2, AGTPBP1, MARCKSL1, BAZ2B, CES1, TOX3, GATA6, SESN1, PDGFRA, SOCS2,
PPM1H, MEIS1, JPT1, RUNX1, RNFT1, KLK6, JUNB, TDG, MBOAT7, OGFOD1, STXBP2, PITX1, MAN1A1, CTH, WIPF1, HDAC4, CD34, SOBP, SELL, LZTS3, DHRS9, PDP1, CEP15, AQP3

Decreased expression (250):
RELB, NTRK2, CD9, BIRC3, CA12, RFTN1, CCL2, PITX3, CXCL2, MTCL1, IKBKE, EIF1AY, CXCL5, TUBB6, CLU, VCAM1, CSF2RB, HLA-B, EMP3, SMAD3, SLC26A3, RPS4Y1, ANPEP, IFIT1, CHI3L2,
CXCL13, MYBL1, CXCL3, PSMB9, BIRC2, NOTCH2, MMP9, HLA-C, GJA1, RBM34, SOD2, DNAJA3, MET, LTB, EREG, CXCL10, CCL20, PAPSS2, IGFBP4, ZW10, AHNAK, SIRT3, JAG1, TCL1A, MYBPC1,
EHD2, PDGFC, MAOA, TAP1, HLA-F, CD81, VEGFA, LRIG1, PLAAT4, SLC2A6, RAB13, TNFAIP6, ECI2, PIP, CXCL8, STAT1, SAP30, SOCS1, SIDT2, UBE2L6, REXO2, BRCA1, SORL1, PLAUR, SPIB,
HK2, TAPBP, NTS, ABCC4, CLC, SDC4, NFKBIA, P3H2, HILPDA, ARNT2, FGFR3, PLA2G7, ILK, PPBP, ESR1, MT1H, CHPT1, ZBTB18, MT1HL1, GBP1, NPM3, ZBTB16, NUDT11, SLC2A1, PLOD2,
TNS3, SLC75A1, ARHGAP22, TNFSF10, HERC6, ABCG2, IRF7, MYOF, GAPDH, RAPSN, CST7, MEP1A, HERC5, VNN1, UAP1, PSMB8, GPM6A, ANXA10, BTF3P11, EMID1, C1orf115, CAV1, ALDH5A1, NT5E, TSPAN4,
PFKFB3, PPP2R1B, GSDME, MT1G, NR1H3, HAPLN1, NCAN, TFF3, KRT15, RRAS, CYBRD1, WNT5A, MATN2, TCL1B, MT1X, PKP1, XPNPEP1, IL32, GALNT10, IGLL1, TCF4, SLC43A3, HLA-G, EGFR, PKD2,
APLP2, SWAP70, TMEM126B, THYN1, NOTCH2NLA, ISG15, MAOB, MT2A, GFAP, ACAT1, NFE2L3, ACAT2, SI, EI24, EED, DDX60, BMP2, NRN1, CSF1, DSC2, PICALM, GRIA2, SLC39A14, SNCAIP, HMGB2,
SPINK2, PLA2G4C, DEK, RRM1, MX1, SCARA3, CRIM1, TNFRSF4, LBR, AXL, DSE, TRAF1, ADAM9, ADRB2, NEMP1, OLIG2, NME3, PDHX, SSBP2, DDX3Y, MMP1, KDM5D, APMAP, CHI3L1, NETO2,
ADAMDEC1, PGR, FCER1A, CPA3, YIF1A, PLAAT3, PLA2G4A, ZNF395, PSD3, IL6, CD151, HAUS3, CYFIP1, MUC2, LTF, ERLIN1, YAP1, DHRS11, RBBP8, KRT20, MYL1, SQOR, SERPINA1, NANOG, TSPAN5,
UST, TRIM5, PHLPP2, PLSCR1, MPST, TNIP1, RPA2, PMP2, STT3A, FCGBP, TIMM8B, RAD51AP1, CUTC, MT1E, NKX3-1, PTBP2, NAT1, FOSL1, LYRM4, TRAPPC4, MICALL1, HMBS, FIS1, EFHD1, EVA1B
